CRCGN016_MCF10A.WT.HP_24H:M01
Homo sapiens, Harmonizome dataset Carcinogenome Chemical Perturbation Carcinogenicity Signatures

nitrofurantoin 99.3 um perturbation at 24 h in MCF10A.WT.HP (Carcinogenome)

Set type: small molecule perturbation
Association: gene-small molecule perturbation associations by differential expression of gene following small molecule perturbation
Measurement: gene expression by L1000 assay

Increased expression (1000):
CDPF1, UGDH, CIAO3, TXNRD1, COMP, MTRF1L, LINC02854, HYOU1, OR11A1, FAABTP, PDE6H, GCM1, SLC2A4, IFT54, MYO3A, PHF14, GPR85, ZNF214, F2RL2, HMOX1, KRTAP1-1, APOL5, ADAM21, SERPINE1, CCNA1,
CLDN14, OR1E1, RHBDL1, GRIK3, PYHIN1, ZNF492, SLC35F5, CNTNAP3B, DIAPH3, PRH1-TAS2R14, B3GALT2, SLC25A30, FAM13C, RIPPLY3, RFX3, MLLT11, PDE12, NME8, AIPL1, FAM135A, PURG, OR1D4, IFNW1, MAGEB3, SLC30A4,
TRPC4, RFPL1, AMOT, ZNF254, TBL1Y, GJA9, ZNF81, ZNF157, IFNA5, PREX2, PPP1R3A, SPO11, TAS2R16, FRMPD4, H3-4, IFNA1, TEX12, CMKLR2, ZW10, ASXL3, VHL, GCM2, KERA, ZNF780B, ZNF80,
CHRNB4, NPY4R2, KNL1, CEBPD, CRYGB, ZNF471, KLRC4, AKAP5, GLRA3, MLNR, SPACA1, LCOR, ZFP69B, H2BC15, FBXO22, CNKSR2, TAPT1, SPATA1, OMP, TBCEL, TIGD6, SPATA17, H2BC17, CYP4F11, CCDC144A,
OR2J2, MMP25, MGAM2, GFM1, MC5R, H2AP, OR2W1, PDE6C, RAVER2, CFAP68, MORC1, USP27X, NTNG2, ZNF674, GCNT4, CYLC2, VN1R1, ZNF675, TAS2R3, KRTAP1-3, LGALS13, NPVF, NSUN7, NMBR, LAMB4,
MTMR10, GHRH, KIF24, NPBWR2, LOC100996750, RAG2, CCDC121, FAM246A, NIPSNAP3B, SHOX, OR1D2, CDH9, MCF2L2, GPR12, OR7A10, DRP2, RNF17, TLL1, AP4E1, P2RX2, IFNA8, VPS50, SPOCK3, OR1A1, TAAR5,
USH2A, ADAM29, HCN4, PPARGC1B, ZNF391, ANKS1B, TAS2R13, DNAI4, GPR75, NYX, OR1A2, NPHP1, GRM5, OPN1SW, POU1F1, ACR, CACNA1C, OR10H2, ZNF407, RERGL, TAS2R8, MSH4, TAS2R1, KRTAP2-3, PDHA2,
PCDH11X, IFNA2, CTAGE1, DOT1L, TBR1, GNRHR, HRH4, PAPOLB, MROH9, MDM2, OR2J3, BTC, IL12B, USP53, OCM2, PEX5L, OR10C1, PRKG1, TAF7L, DRD1, ZNF749, NOX3, ASCL2, CACNG2, TMOD2,
PRKAA2, RLBP1, ATP1B4, PBOV1, ADRA1A, OR7E24, TSPAN2, TAS2R9, TRIM49B, CHRM2, ADAMTS6, OR2B2, NDUFAF5, DNAJC28, TAAR2, KRTAP9-9, EXO5, PPEF2, INSL6, GTPBP10, AGBL3, OR10J1, POU6F2, GEMIN8, TSBP1,
SRC, ZNF550, UBQLN3, OR12D3, TACR3, MAGEC3, DDX4, HES2, PRDM5, ARMCX4, HOXB8, TRPC5, DGKE, ZKSCAN8, ZNF362, GABRA3, NEUROG3, GPR68, GPLD1, MTMR7, S1PR5, UGT1A8, CRYGA, ELOA2, ZXDA,
ZNF234, SCRT1, ADAM2, SH2D3C, HOXD3, GSC2, ADCY10, KIRREL1, B3GALT1, ARPP21, EDDM3A, IMPG1, FSCN2, SLCO1A2, PCDHA2, STON1-GTF2A1L, GPR32, HOXD12, DLGAP1, HID1, ZNF613, ANKRD44, ATP8B3, ASIC4, ZNF440,
GP6, GID4, OR2F2, DGKB, LATS1, KIR3DL1, WRNIP1, GPR3, LSAMP, FSHR, PTS, ADAMTS20, TULP2, MC3R, SSTR4, GNGT1, FAM204A, SPICE1, MAGEB4, C5AR2, PITPNM3, ADRA1B, ZNF257, CHRNB3, ZNF682,
IL22, CATSPERB, PLA2G2F, CDH8, CFAP43, ANP32D, EFCC1, FEZF2, NIT1, IMPG2, CCDC82, PKD2L2, ULBP1, ZNF451, H1-5, DCAF13, ZNF480, FPGT-TNNI3K, CDH20, GPX5, DUSP21, TNP2, HS3ST3B1, GLRX, PPIAL4H,
ZNG1A, GRIN2B, ADAM18, CHD6, SYCP1, ZBTB3, LMX1B, PDE1C, ARHGEF38, OR3A2, USP29, ACOXL, ICAM5, SCN11A, GAD2, CDKL5, PPP1R13B, FRAS1, OR5I1, ADRB1, BMP15, BNC1, ATXN3L, WNT2B, BTG4,
POU2F3, ZBTB33, PRAMEF12, SCRN3, ZNF208, OR3A1, KIAA0408, CCL16, GHSR, RAD21L1, PARP11, CAMKV, EPHA3, SPRYD7, GRM2, FGF7, TREX2, GPR17, TRPC3, PTTG2, TCP10L, A4GNT, SCN9A, KRT38, OR7A5,
MYH13, NABP1, JHY, CPLANE1, GRK4, ATRNL1, TAS2R4, AANAT, IFNA16, INHBA, PTPRU, CABP5, WNT3, BET1L, NR2E3, KL, KCNK13, ZXDB, PCDHGA11, SOX14, MCHR1, CDK3, EMX1, AKAP6, NHLH2,
ZNF549, CHRNA4, LPAR3, CCNK, ARHGEF4, SPAM1, PPARA, GLRA1, NTN1, FBXW10B, SPIN2A, ATG16L1, ZNF343, KCNB2, SLC25A31, GPRC5D, CYSLTR1, SH3TC2, PLA2R1, SLC7A2, PCDHB8, SP4, CRYBA4, KRT35, RRH,
IL25, MLLT1, CCDC177, MYEF2, KRT36, THPO, EXOC6B, RYR2, CHRM5, SRD5A2, CDY1, OR10H3, HERC3, GUCY2F, KCNE1, MIMS2, EYA3, E4F1, TRPV5, GRIK4, TLL2, PDE6A, CYP7A1, SOX1, TAS2R10,
HTR1B, ADGB, CCT8L2, KRT83, XCR1, LRRC2, KLRF1, KCNA1, ZNF334, IKZF3, ZNF154, EFNA2, RBMXL2, F13B, DNAH2, AMELX, CIBAR1, PSORS1C1, KIAA0319, TRPA1, SCN7A, HPS4, TRIB3, PCDHA6, RHD,
EDDM3B, PLEKHA2, GNAT3, TREH, EPB41L5, GPR135, GPR87, GNAT2, CRYBA1, NEUROD4, PHEX, TMC7, VPS16, ANKRA2, KIF26B, LRRC3, PLSCR2, CEP97, TEX13A, UGT2A1, RPE65, OPN1MW3, ZPBP, TEX14, GNRH1,
GJA5, ABL2, KIR2DS2, THAP9, MYLK3, ST8SIA3, SIRT4, OR7A17, KLF8, TDRKH, NRDE2, KRT37, MYH4, PAX4, SORCS3, CRISP1, LGALS12, SSTR1, ASCL3, AGPAT4, IGFBP2, ITGB1BP2, TRIM49D2, TAGLN3, FGF12,
OR3A3, CCKAR, ITGB1, GPR25, COL19A1, PHLDA3, IL26, CNTN5, SLC22A2, NALF1, SOX21, KCNV2, INVS, ONECUT1, ADARB2, GNGT2, PMFBP1, PAQR5, B3GALT4, TMEM8B, ANKRD1, UPK2, CRB1, PRKCE, PAX7,
OPRM1, SCN4A, BCO1, ADAMTS12, SLC9A3, PRAMEF13, H4C7, SEMG2, PGAP4, HAO1, ADAMTS8, TSKS, CCDC33, SIGLEC8, AFF2, GP5, ZNF442, SEMG1, S1PR2, IFNA21, RASSF8, JPH3, ENTREP2, HECW1, FGF20,
SIX6, FETUB, SPINT4, NMUR1, BAX, ZNF460, LMF1, AGTR2, CLEC4E, SPATA31C1, ANKRD7, PRKN, LRRTM4, GDAP1L1, FGF4, MSTO1, OTUD7B, AFAP1, MTHFD2, GRM8, GABRR1, CFAP46, GABRQ, THSD4, KHDRBS2,
OR2H1, OR2B6, MOK, PRDM11, DRD3, KCNH6, CALCR, RAB21, ZNF804A, HTR1E, GPATCH2L, P2RY4, PCDHGA1, GJB5, GAN, TSSK2, NEU2, SYNPO2L, CEP41, NR5A1, NECAB2, ZNF585B, MPIG6B, ALOXE3, ZNF345,
ELK4, GNG13, H2BC21, PPP4R4, DNAH6, GJA3, CCDC181, IL17F, SLC7A11, OR1G1, SLC5A12, SEMA7A, ZNF141, HMHB1, AGO4, SPI1, ST8SIA2, KCNJ10, URB1, PPIL6, PID1, ZNF835, SPATA31A3, CYLC1, LRIT1,
FBXO11, MMP27, IL1RAPL2, PSG5, PRDM14, GK2, GPR173, RFX4, SLC34A1, SGCD, TBX4, PKDREJ, NCR1, SLC6A13, SOCS4, FBN2, DCC, JMJD4, LINC02210-CRHR1, NLGN1, CASS4, ZNF287, TP73, PRKACG, CD200R1,
RSPH14, PRDM9, GALR2, KDM4D, H2BC11, XIAP, CLCA4, MSR1, KLHL35, MYO16, EFHC2, KRT12, SCN8A, FN3K, TAF13, FOXN1, GDAP2, FOXE3, GPC1, PDE6B, GRM7, CRX, SNX13, FOXD3, RAB40A,
SARS1, MAN2C1, CDKL1, CORO2A, ANKRD34C, TEF, DDA1, HHLA1, TRAPPC13, RAD51B, HCRTR1, CCL15, IRGC, FZD8, ABI3BP, KCNH1, GADD45A, PYGO1, MS4A2, AKAP3, ETV2, HOXD13, CNNM1, SHH, ARHGAP28,
DLGAP2, BMP10, OVOL2, B3GALT5, TSGA10, ABCC9, NAA11, PFDN6, BCL2L11, SEMA3D, P2RX3, POU3F3, TP63, RASSF9, H1-4, RXFP3, CCR3, SCN2A, PHF13, INHBE, LRRK1, CUX2, ZP2, TAS2R7, CBARP,
MPP2, FICD, HSPB3, DNAI7, IFNA7, SLITRK3, ADH7, DMRT1, IAPP, FOXG1, ADCY2, TEX28, ZNF155, STYK1, IFT70A, CPLX2, MS4A5, DDI2, OR2S2, H2BC3, KMT2D, BEST2, SLC27A6, CACNA2D2, KLRD1,
POU3F4, PPP1R17, TEX15, FAAP20, TRHR, SLC7A4, ARL15, NEUROD1, NEUROG2, SLC25A16, ETV3, CARD14, SLC5A4, FSD1, OR2C1, TNFRSF6B, TRMT9B, AGER, GALR1, HTR3B, GSG1, GPR21, PRR16, PDIA5, SHC3,
FBXO24, KLRC3, RNF8, TRPM1, H3C7, LOC124903372, EXTL1, ASMT, DNAI2, SLC12A6, CNTN6, CDH6, CRHR2, LMAN2, KRT24, PLXNB3, POM121L2, NUDT11, DEFB126, POU4F3, OTULINL, TMEM39A, CBLIF, MC4R, ADAM7,
CD160, SLC1A7, SCN3B, PLCH2, SLCO5A1, BMP8B, FAM162A, NTRK1, FGF16, SLC2A11, KCNC1, LRAT, CCDC87, SYN3, EDA, NLGN4Y, ZNF132, TBX5, GLP2R, LOC102725023, ERO1B, CPLANE2, PCDHGA9, LRRC41, ZNF221,
PRMT8, ARHGAP25, KRT33B, KLHL20, DCAF4, FGF8, ST7L, NEUROD6, FUT9, CA5B, CAB39L, TNFSF15, KRTAP5-3, CPNE2, ATP2B3, VWA7, MANF, SPTA1, INSL5, ABCD2, MRPS18C, SLC5A2, POU4F2, PHAF1, NHERF2,
UNC93A, BRDT, EMC10, CHAC1, MYF5, LOC124906741, CRISP2, RASA2, TNIP3, GRM6, TTPA, FFAR3, RAPSN, FGF5, ZKSCAN3, MPL, PRR14L, MAP3K7CL, CADM1, SEC14L4, NXPH3, HCRT, ZNF215, FRS3, RALYL,
ZNF507, ADTRP, ZFR2, PTGFR, PDYN, UPK1A, ZNF365, DIPK2B, CNIH4, PDE4A, CACNA2D1, LDHAL6B, ALDH5A1, MS4A12, RADX, ZNF37A, PHC3, LRTM1, LRRTM2, CHRNA2, NR1H4, PSG3, SLC18A1, BRS3, LRP10,
TCEANC2, SSX1, FMO3, LRRC32, PSG11, PDZRN4, MGAT4C, GML, GPR153, MYOZ2, LPAR4, EPHA5, TMEM223, DYRK3, SIGLEC9, EPHA7, CAPN11, GPR22, BAIAP3, UGT2B10, PTGDR, COQ8B, CCL11, SCN10A, FRRS1L,
PSG2, PGK2, PIGA, HPSE2, MMP24, GFRA4, SCNN1D, GUCA1ANB-GUCA1A, TSSK1B, MTFR1, GABRA4, NOL10, TLX2, LBX1, SEMA3E, INKA2, SLC8A1, TTC22, NVL, BTBD7, SAGE1, MSTN, SRY, GAPDHS, RNF32,
LY96, SPANXB1, TENT4A, H1-1, CBLN1, H2BC14, RUNX1, MYH7, ARHGAP22, NACA2, ACRV1, OBSCN, SLC6A5, CMA1, GBX2, SNTG2, PEDS1, MAU2, GARS1, GPALPP1, SLC9A2, KRT19, TEC, EPN3, FBXO40

Decreased expression (128):
- CDC20 (cell division cycle 20)
- UBE2C (ubiquitin conjugating enzyme E2 C)
- PLK1 (polo like kinase 1)
- KIF20A (kinesin family member 20A)
- LOC112694756 (uncharaterized LOC112694756)
- TOP2A (DNA topoisomerase II alpha)
- CDK4 (cyclin dependent kinase 4)
- AURKB (aurora kinase B)
- CCNB2 (cyclin B2)
- HMG20B (high mobility group 20B)
- PSMG1 (proteasome assembly chaperone 1)
- MCM3 (minichromosome maintenance complex component 3)
- TPX2 (TPX2 microtubule nucleation factor)
- THAP11 (THAP domain containing 11)
- KIF14 (kinesin family member 14)
- NT5DC2 (5'-nucleotidase domain containing 2)
- ARID4B (AT-rich interaction domain 4B)
- DLGAP5 (DLG associated protein 5)
- AKR7A2 (aldo-keto reductase family 7 member A2)
- STMN1 (stathmin 1)
- PSRC1 (proline and serine rich coiled-coil 1)
- EZH2 (enhancer of zeste 2 polycomb repressive complex 2 subunit)
- TLCD3A (TLC domain containing 3A)
- LBR (lamin B receptor)
- KIF4A (kinesin family member 4A)
- FASTKD5 (FASTK mitochondrial RNA regulator 5)
- CCNA2 (cyclin A2)
- CCDC86 (coiled-coil domain containing 86)
- AURKA (aurora kinase A)
- BIRC5 (baculoviral IAP repeat containing 5)
- CDKN3 (cyclin dependent kinase inhibitor 3)
- PCMT1 (protein-L-isoaspartate (D-aspartate) O-methyltransferase)
- ASPM (assembly factor for spindle microtubules)
- CENPA (centromere protein A)
- HMMR (hyaluronan mediated motility receptor)
- CANT1 (calcium activated nucleotidase 1)
- GLOD4 (glyoxalase domain containing 4)
- C1QBP (complement C1q binding protein)
- RBM23 (RNA binding motif protein 23)
- AFG3L2 (AFG3 like matrix AAA peptidase subunit 2)
- GET1 (guided entry of tail-anchored proteins factor 1)
- KIF11 (kinesin family member 11)
- NUSAP1 (nucleolar and spindle associated protein 1)
- BCL7B (BAF chromatin remodeling complex subunit BCL7B)
- SNX6 (sorting nexin 6)
- FZD7 (frizzled class receptor 7)
- TUBB6 (tubulin beta 6 class V)
- PAFAH1B3 (platelet activating factor acetylhydrolase 1b catalytic subunit 3)
- PSME1 (proteasome activator subunit 1)
- PIK3C2B (phosphatidylinositol-4-phosphate 3-kinase catalytic subunit type 2 beta)
- RACGAP1 (Rac GTPase activating protein 1)
- PBK (PDZ binding kinase)
- MELK (maternal embryonic leucine zipper kinase)
- ASF1B (anti-silencing function 1B histone chaperone)
- TACC3 (transforming acidic coiled-coil containing protein 3)
- YTHDF2 (YTH N6-methyladenosine RNA binding protein F2)
- ARL6IP1 (ARL6 interacting reticulophagy regulator 1)
- UBR7 (ubiquitin protein ligase E3 component n-recognin 7)
- MKI67 (marker of proliferation Ki-67)
- SELL (selectin L)
- CEP55 (centrosomal protein 55)
- TROAP (trophinin associated protein)
- ECHS1 (enoyl-CoA hydratase, short chain 1)
- PARP1 (poly(ADP-ribose) polymerase 1)
- DYNLL1 (dynein light chain LC8-type 1)
- CIAPIN1 (cytokine induced apoptosis inhibitor 1)
- BASP1 (brain abundant membrane attached signal protein 1)
- RRAGA (Ras related GTP binding A)
- RBM14-RBM4 (RBM14-RBM4 readthrough)
- TCFL5 (transcription factor like 5)
- COG4 (component of oligomeric golgi complex 4)
- CEBPA (CCAAT enhancer binding protein alpha)
- ALDOC (aldolase, fructose-bisphosphate C)
- ATMIN (ATM interactor)
- CCNF (cyclin F)
- NUP43 (nucleoporin 43)
- GADD45B (growth arrest and DNA damage inducible beta)
- INSIG1 (insulin induced gene 1)
- NCAPD2 (non-SMC condensin I complex subunit D2)
- KIF2C (kinesin family member 2C)
- TMEM168 (transmembrane protein 168)
- KPNA2 (karyopherin subunit alpha 2)
- FKBP3 (FKBP prolyl isomerase 3)
- PALS1 (protein associated with LIN7 1, MAGUK p55 family member)
- GINS2 (GINS complex subunit 2)
- CBX1 (chromobox 1)
- DDX46 (DEAD-box helicase 46)
- TOP2B (DNA topoisomerase II beta)
- CDCA3 (cell division cycle associated 3)
- SPDL1 (spindle apparatus coiled-coil protein 1)
- CDC23 (cell division cycle 23)
- SCAMP4 (secretory carrier membrane protein 4)
- YES1 (YES proto-oncogene 1, Src family tyrosine kinase)
- NPC2 (NPC intracellular cholesterol transporter 2)
- POLE2 (DNA polymerase epsilon 2, accessory subunit)
- B3GNT2 (UDP-GlcNAc:betaGal beta-1,3-N-acetylglucosaminyltransferase 2)
- TDP1 (tyrosyl-DNA phosphodiesterase 1)
- PIMREG (PICALM interacting mitotic regulator)
- CDK1 (cyclin dependent kinase 1)
- COBL (cordon-bleu WH2 repeat protein)
- GOLM1 (golgi membrane protein 1)
- HLTF (helicase like transcription factor)
- GFUS (GDP-L-fucose synthase)
- G3BP1 (G3BP stress granule assembly factor 1)
- MT1X (metallothionein 1X)
- VTI1B (vesicle transport through interaction with t-SNAREs 1B)
- LOC124908558 (X antigen family member 1-like)
- ACADM (acyl-CoA dehydrogenase medium chain)
- TPCN1 (two pore segment channel 1)
- SPAG5 (sperm associated antigen 5)
- SHCBP1 (SHC binding and spindle associated 1)
- SLC25A13 (solute carrier family 25 member 13)
- RETREG3 (reticulophagy regulator family member 3)
- HSPA8 (heat shock protein family A (Hsp70) member 8)
- ATP5F1A (ATP synthase F1 subunit alpha)
- COMMD3-BMI1 (COMMD3-BMI1 readthrough)
- PAXIP1 (PAX interacting protein 1)
- PPP2R3C (protein phosphatase 2 regulatory subunit B''gamma)
- ATP6V1D (ATPase H+ transporting V1 subunit D)
- LYSET (lysosomal enzyme trafficking factor)
- UBP1 (upstream binding protein 1)
- BTN3A2 (butyrophilin subfamily 3 member A2)
- ANKRD10 (ankyrin repeat domain 10)
- JADE1 (jade family PHD finger 1)
- PUM2 (pumilio RNA binding family member 2)
- TMEM109 (transmembrane protein 109)
- MEPCE (methylphosphate capping enzyme)
- SF3B5 (splicing factor 3b subunit 5)
